Organism: Homo sapiens
Source: Harmonizome dataset Tahoe Therapeutics Tahoe 100M Perturbation Atlas
Set type: drug perturbation
Association: gene-drug perturbation associations by differential expression of gene following drug perturbation
Measurement: gene expression by RNA-seq

Increased expression (100):
- PDE4D (phosphodiesterase 4D)
- EEF1G (eukaryotic translation elongation factor 1 gamma)
- CCNL1 (cyclin L1)
- SEMA3C (semaphorin 3C)
- PHLDA1 (pleckstrin homology like domain family A member 1)
- ANKRD12 (ankyrin repeat domain 12)
- JMJD1C (jumonji domain containing 1C)
- HIVEP2 (HIVEP zinc finger 2)
- YAP1 (Yes1 associated transcriptional regulator)
- SLC38A2 (solute carrier family 38 member 2)
- TMEM41B (transmembrane protein 41B)
- SEMA3A (semaphorin 3A)
- RTN4 (reticulon 4)
- EEF2 (eukaryotic translation elongation factor 2)
- PDGFC (platelet derived growth factor C)
- KCMF1 (potassium channel modulatory factor 1)
- RAB7A (RAB7A, member RAS oncogene family)
- EGR1 (early growth response 1)
- SMURF2 (SMAD specific E3 ubiquitin protein ligase 2)
- ANKRD17 (ankyrin repeat domain 17)
- GABARAPL1 (GABA type A receptor associated protein like 1)
- VMP1 (vacuole membrane protein 1)
- NR5A2 (nuclear receptor subfamily 5 group A member 2)
- EDARADD (EDAR associated via death domain)
- CITED2 (Cbp/p300 interacting transactivator with ED-rich tail 2)
- EPHA5 (EPH receptor A5)
- PCBP2 (poly(rC) binding protein 2)
- NFAT5 (nuclear factor of activated T cells 5)
- ARID1A (AT-rich interaction domain 1A)
- WNK1 (WNK lysine deficient protein kinase 1)
- RCOR1 (REST corepressor 1)
- CDK17 (cyclin dependent kinase 17)
- HERC4 (HECT and RLD domain containing E3 ubiquitin protein ligase 4)
- PHC3 (polyhomeotic homolog 3)
- SESN2 (sestrin 2)
- POTEF (POTE ankyrin domain family member F)
- TFPI (tissue factor pathway inhibitor)
- MED13L (mediator complex subunit 13L)
- NUP58 (nucleoporin 58)
- KDM6A (lysine demethylase 6A)
- SLC2A3 (solute carrier family 2 member 3)
- CCN2 (cellular communication network factor 2)
- BRD2 (bromodomain containing 2)
- DIP2B (DIP2 acetate--CoA ligase B (putative))
- EXOC6B (exocyst complex component 6B)
- FAT1 (FAT atypical cadherin 1)
- POLR2A (RNA polymerase II subunit A)
- PRKCE (protein kinase C epsilon)
- DENND5A (DENN domain containing 5A)
- INTS6 (integrator complex subunit 6)
- KMT2D (lysine methyltransferase 2D)
- NABP1 (nucleic acid binding protein 1)
- LRP6 (LDL receptor related protein 6)
- TRA2B (transformer 2 beta homolog)
- TBL1XR1 (TBL1X/Y related 1)
- APLP2 (amyloid beta precursor like protein 2)
- STRN3 (striatin 3)
- TBK1 (TANK binding kinase 1)
- GANAB (glucosidase II alpha subunit)
- ARID1B (AT-rich interaction domain 1B)
- SHC1 (SHC adaptor protein 1)
- HMGA2 (high mobility group AT-hook 2)
- IGF2BP3 (insulin like growth factor 2 mRNA binding protein 3)
- TIPARP (TCDD inducible poly(ADP-ribose) polymerase)
- TJP1 (tight junction protein 1)
- ARIH1 (ariadne RBR E3 ubiquitin protein ligase 1)
- RPS26 (ribosomal protein S26)
- ZNF207 (zinc finger protein 207)
- TNRC6C (trinucleotide repeat containing adaptor 6C)
- ADAM17 (ADAM metallopeptidase domain 17)
- EGLN1 (egl-9 family hypoxia inducible factor 1)
- P4HB (prolyl 4-hydroxylase subunit beta)
- FLNA (filamin A)
- TSC22D2 (TSC22 domain family member 2)
- KDM6B (lysine demethylase 6B)
- MEF2D (myocyte enhancer factor 2D)
- GSK3B (glycogen synthase kinase 3 beta)
- UBE2D3 (ubiquitin conjugating enzyme E2 D3)
- FOSL1 (FOS like 1, AP-1 transcription factor subunit)
- PER1 (period circadian regulator 1)
- EGLN3 (egl-9 family hypoxia inducible factor 3)
- TM9SF4 (transmembrane 9 superfamily member 4)
- MGAT4C (MGAT4 family member C)
- TENT4A (terminal nucleotidyltransferase 4A)
- ATP11A (ATPase phospholipid transporting 11A)
- SF1 (splicing factor 1)
- MEMO1 (mediator of cell motility 1)
- GSE1 (Gse1 coiled-coil protein)
- FAM193A (family with sequence similarity 193 member A)
- YARS1 (tyrosyl-tRNA synthetase 1)
- UHMK1 (U2AF homology motif kinase 1)
- NUP98 (nucleoporin 98 and 96 precursor)
- KPNA4 (karyopherin subunit alpha 4)
- DCAF6 (DDB1 and CUL4 associated factor 6)
- NCOR2 (nuclear receptor corepressor 2)
- SERTAD2 (SERTA domain containing 2)
- RNF13 (ring finger protein 13)
- PGK1 (phosphoglycerate kinase 1)
- CLDND1 (claudin domain containing 1)
- CNOT3 (CCR4-NOT transcription complex subunit 3)

Decreased expression (100):
- VIM (vimentin)
- TMSB10 (thymosin beta 10)
- PTMA (prothymosin alpha)
- HSP90B1 (heat shock protein 90 beta family member 1)
- NPM1 (nucleophosmin 1)
- ALDH1A1 (aldehyde dehydrogenase 1 family member A1)
- HSP90AB1 (heat shock protein 90 alpha family class B member 1)
- ANXA1 (annexin A1)
- AHNAK (AHNAK nucleoprotein)
- NAP1L1 (nucleosome assembly protein 1 like 1)
- FTL (ferritin light chain)
- SERPINB2 (serpin family B member 2)
- HSPA5 (heat shock protein family A (Hsp70) member 5)
- MYL12B (myosin light chain 12B)
- HNRNPA2B1 (heterogeneous nuclear ribonucleoprotein A2/B1)
- CLDN1 (claudin 1)
- CALM2 (calmodulin 2)
- BIRC3 (baculoviral IAP repeat containing 3)
- IFIH1 (interferon induced with helicase C domain 1)
- HNRNPU (heterogeneous nuclear ribonucleoprotein U)
- CANX (calnexin)
- AKAP12 (A-kinase anchoring protein 12)
- RPLP1 (ribosomal protein lateral stalk subunit P1)
- HSPD1 (heat shock protein family D (Hsp60) member 1)
- RPS27A (ribosomal protein S27a)
- RPS3 (ribosomal protein S3)
- RPS8 (ribosomal protein S8)
- EHBP1 (EH domain binding protein 1)
- CUBN (cubilin)
- ENO1 (enolase 1)
- H1-0 (H1.0 linker histone)
- TMEM123 (transmembrane protein 123)
- ARL6IP1 (ARL6 interacting reticulophagy regulator 1)
- TPT1 (tumor protein, translationally-controlled 1)
- RPS24 (ribosomal protein S24)
- RPL19 (ribosomal protein L19)
- RPL12 (ribosomal protein L12)
- CCT5 (chaperonin containing TCP1 subunit 5)
- PRKDC (protein kinase, DNA-activated, catalytic subunit)
- RPS6 (ribosomal protein S6)
- PTGES3 (prostaglandin E synthase 3)
- KPNB1 (karyopherin subunit beta 1)
- YBX1 (Y-box binding protein 1)
- RPL26 (ribosomal protein L26)
- DST (dystonin)
- RSL1D1 (ribosomal L1 domain containing 1)
- EIF1 (eukaryotic translation initiation factor 1)
- CCT4 (chaperonin containing TCP1 subunit 4)
- TAS2R14 (taste 2 receptor member 14)
- TOP2A (DNA topoisomerase II alpha)
- STARD4 (StAR related lipid transfer domain containing 4)
- LMO7 (LIM domain 7)
- SF3B2 (splicing factor 3b subunit 2)
- HDLBP (high density lipoprotein binding protein)
- SMC4 (structural maintenance of chromosomes 4)
- ACTR2 (actin related protein 2)
- GCG (glucagon)
- GAPDH (glyceraldehyde-3-phosphate dehydrogenase)
- MKI67 (marker of proliferation Ki-67)
- ERBB4 (erb-b2 receptor tyrosine kinase 4)
- RPS12 (ribosomal protein S12)
- KDM3A (lysine demethylase 3A)
- RPL34 (ribosomal protein L34)
- S100A10 (S100 calcium binding protein A10)
- SLC38A1 (solute carrier family 38 member 1)
- ACTG1 (actin gamma 1)
- RPL32 (ribosomal protein L32)
- CENPF (centromere protein F)
- PDIA6 (protein disulfide isomerase family A member 6)
- ASPH (aspartate beta-hydroxylase)
- MMP12 (matrix metallopeptidase 12)
- HNRNPD (heterogeneous nuclear ribonucleoprotein D)
- TPM4 (tropomyosin 4)
- SRP72 (signal recognition particle 72)
- EZR (ezrin)
- CCDC47 (coiled-coil domain containing 47)
- AP3B1 (adaptor related protein complex 3 subunit beta 1)
- RPL11 (ribosomal protein L11)
- EPRS1 (glutamyl-prolyl-tRNA synthetase 1)
- RPS5 (ribosomal protein S5)
- PA2G4 (proliferation-associated 2G4)
- ERRFI1 (ERBB receptor feedback inhibitor 1)
- PARK7 (Parkinsonism associated deglycase)
- RAD21 (RAD21 cohesin complex component)
- LOC112694756 (uncharaterized LOC112694756)
- PJA2 (praja ring finger ubiquitin ligase 2)
- RAI14 (retinoic acid induced 14)
- NUCKS1 (nuclear casein kinase and cyclin dependent kinase substrate 1)
- ILF3 (interleukin enhancer binding factor 3)
- RPL31 (ribosomal protein L31)
- LARS1 (leucyl-tRNA synthetase 1)
- RACK1 (receptor for activated C kinase 1)
- HNRNPAB (heterogeneous nuclear ribonucleoprotein A/B)
- SYT1 (synaptotagmin 1)
- ROBO2 (roundabout guidance receptor 2)
- GNAS (GNAS complex locus)
- RPLP2 (ribosomal protein lateral stalk subunit P2)
- BRCA1 (BRCA1 DNA repair associated)
- GNL3 (G protein nucleolar 3)
- DPYD (dihydropyrimidine dehydrogenase)

Gene list: OTS514_A-427
OTS514 perturbation in A-427 cell line (Tahoe Therapeutics)
